Set: TET1
Organism: Homo sapiens
Source: Harmonizome dataset CM4AI KOLF21J CRISPRi Gene Perturbation Atlas
Set type: gene perturbation
Association: gene-gene perturbation associations by differential expression of gene A following perturbation of gene B
Measurement: gene expression by RNA-seq
tet methylcytosine dioxygenase 1.  (NCBI Entrez Gene Database, 80312)

Increased expression (251):
MAP3K7CL, UPB1, AMTN, PDZD9, DUSP10, LRRC56, FFAR4, KCNJ8, GDNF, LBP, SSTR5, PNMA5, HORMAD2, HGD, CHRND, SCGN, LRRC8D, ROBO4, FAM24A, BSND, CD19, SPINK6, TNFRSF6B, TRIM15, CA6,
GFI1, PRR22, TDO2, TMEM132C, FAM9B, CLCF1, PRSS21, OR5A1, RASGRF1, MNX1, VPREB3, ETV2, ETV7, SP6, POSTN, NCKAP1L, BHLHE40, NOTUM, PCDH8, MAGED4, LRRIQ4, S100A2, OR5V1, ATG4A, IRX1,
LRRD1, CSNK2A2IP, H2BC1, GPR35, DUSP8, STX11, CEACAM5, LMNTD1, UGT1A10, TSPAN1, UGT2B4, KHDC1L, STING1, NIBAN3, FAM237B, SPATA31F3, SPATA31H1, AIRIM, PNMA6F, TBC1D3I, LY6L, UBE2L5, NFILZ, SPACA9, NSG2,
HTR3E, GATA5, C4orf17, ACOT4, DNAI2, ZNF99, WEE2, PDILT, XPNPEP2, CFAP74, CD96, SRMS, ZBTB16, PSAPL1, CBLN2, LEKR1, CLEC6A, UBE2QL1, LTB, SOAT2, FAM131C, ATP2B3, S100G, MYOC, TPTE,
NAPSA, GPD1, CAMK2B, P2RX2, AGRP, RUFY4, SLC31A2, TMIGD3, SAMD7, SHOX, TBC1D26, FGR, CARD9, ITGB3, EPX, CRYBA1, CLEC9A, SCNN1B, SSC5D, SEC14L3, IL1B, CTAGE4, PRM1, GSTT2B, SLC13A2,
IGFBP7, HMGCS2, RSAD2, LRRC43, TDRD10, KCNF1, ODF4, GPR50, SHISA8, ALOXE3, TAT, RERGL, PDCD1LG2, TGM5, ERVV-2, ARHGAP40, ADAM20, HEPACAM, GAS2L2, ZBTB42, KCNK15, C10orf105, TTC22, TTC29, NKPD1,
TEX29, OR9Q1, UBXN10, TSPAN19, TEX36, GCM2, PRSS38, GPR65, OR4D1, TMEM86A, CHAD, IZUMO1R, SLC51B, SLC7A4, GFY, LRRC31, PGR, RAD9B, PALLD, ADAMTS4, CD36, PTPRE, MYL9, KPNA2, RNF5,
TPM4, GEM, CHRNB4, EFNB3, PI4KB, OPCML, MCUB, ARL15, SATB2, POLR2J3, LRCH4, LSM7, CCSER2, TTC38, MCTP2, LRRC10B, ASIC4, AGBL1, ABCA4, ZBTB10, ROBO2, KBTBD2, SHLD3, MANSC1, CDHR1,
PPP1R1C, PI4K2B, F2R, LAMC2, ZNF70, ZNF891, SPAST, MAP4K1, DDX4, TRIM46, MYOZ3, SNRK, BRD9, SLIT2, TNXB, EPSTI1, ASIC1, ENO4, PYGM, CHADL, EPHA5, NUTM2G, SNW1, G0S2, CD52,
PTAFR, ZNF622, ZMIZ2, CCT7, FAM168B, ONECUT1, BAP1, ALG10, RHOBTB2, ARMH3, CIC, VPS37A, OTUB1, FDX2, BANF1, GALNT11, PRKG2, SPSB2, DHX34, COPRS, AAAS, SLC60A2, RAN, PCDH9, UBXN1,
FAM169A

Decreased expression (123):
- FGF9 (fibroblast growth factor 9)
- CLPSL1 (colipase like 1)
- HRH4 (histamine receptor H4)
- SYT15B (synaptotagmin 15B)
- POTEJ (POTE ankyrin domain family member J)
- SCN3B (sodium voltage-gated channel beta subunit 3)
- STAR (steroidogenic acute regulatory protein)
- TMEM150B (transmembrane protein 150B)
- C17orf107 (chromosome 17 open reading frame 107)
- BTN3A3 (butyrophilin subfamily 3 member A3)
- CD1D (CD1d molecule)
- LGALS9 (galectin 9)
- DIO1 (iodothyronine deiodinase 1)
- BIRC3 (baculoviral IAP repeat containing 3)
- FBLN7 (fibulin 7)
- CORT (cortistatin)
- SLC10A4 (solute carrier family 10 member 4)
- MITF (melanocyte inducing transcription factor)
- GABRG1 (gamma-aminobutyric acid type A receptor subunit gamma1)
- GAPDHS (glyceraldehyde-3-phosphate dehydrogenase, spermatogenic)
- S100A14 (S100 calcium binding protein A14)
- GLYCTK (glycerate kinase)
- MYH13 (myosin heavy chain 13)
- ACTA2 (actin alpha 2, smooth muscle)
- CASQ1 (calsequestrin 1)
- C9orf43 (chromosome 9 open reading frame 43)
- CPLANE2 (ciliogenesis and planar polarity effector complex subunit 2)
- MAJIN (membrane anchored junction protein)
- DLK1 (delta like non-canonical Notch ligand 1)
- COL9A2 (collagen type IX alpha 2 chain)
- PRRT1 (proline rich transmembrane protein 1)
- PVALEF (parvalbumin like EF-hand containing)
- TLR3 (toll like receptor 3)
- HUS1B (HUS1 checkpoint clamp component B)
- VWA3A (von Willebrand factor A domain containing 3A)
- IL1A (interleukin 1 alpha)
- LIME1 (Lck interacting transmembrane adaptor 1)
- GRIN3B (glutamate ionotropic receptor NMDA type subunit 3B)
- CFP (complement factor properdin)
- PLA2G2A (phospholipase A2 group IIA)
- VEZF1 (vascular endothelial zinc finger 1)
- RAB13 (RAB13, member RAS oncogene family)
- CCDC62 (coiled-coil domain containing 62)
- PTPN1 (protein tyrosine phosphatase non-receptor type 1)
- ZNF230 (zinc finger protein 230)
- PER2 (period circadian regulator 2)
- LRRC75A (leucine rich repeat containing 75A)
- EHHADH (enoyl-CoA hydratase and 3-hydroxyacyl CoA dehydrogenase)
- LIPE (lipase E, hormone sensitive type)
- YOD1 (YOD1 deubiquitinase)
- POMK (protein O-mannose kinase)
- METTL16 (methyltransferase 16, RNA N6-adenosine)
- CWC22 (CWC22 spliceosome associated protein)
- TFCP2L1 (transcription factor CP2 like 1)
- PIAS2 (protein inhibitor of activated STAT 2)
- RMND1 (required for meiotic nuclear division 1 homolog)
- TIMP3 (TIMP metallopeptidase inhibitor 3)
- INO80E (INO80 complex subunit E)
- NUP62CL (nucleoporin 62 C-terminal like)
- SGO2 (shugoshin 2)
- PIP4P2 (phosphatidylinositol-4,5-bisphosphate 4-phosphatase 2)
- FLNC (filamin C)
- PKD2L2 (polycystin 2 like 2, transient receptor potential cation channel)
- PCSK2 (proprotein convertase subtilisin/kexin type 2)
- RASSF8 (Ras association domain family member 8)
- RBP5 (retinol binding protein 5)
- FSTL3 (follistatin like 3)
- ZNF628 (zinc finger protein 628)
- VWC2 (von Willebrand factor C domain containing 2)
- ADAM32 (ADAM metallopeptidase domain 32)
- TET1 (tet methylcytosine dioxygenase 1)
- GGA3 (golgi associated, gamma adaptin ear containing, ARF binding protein 3)
- FBXL16 (F-box and leucine rich repeat protein 16)
- HAP1 (huntingtin associated protein 1)
- KCTD11 (potassium channel tetramerization domain containing 11)
- CHPT1 (choline phosphotransferase 1)
- ACOT13 (acyl-CoA thioesterase 13)
- GAL (galanin and GMAP prepropeptide)
- TTC31 (tetratricopeptide repeat domain 31)
- PHLDA2 (pleckstrin homology like domain family A member 2)
- NDRG2 (NDRG family member 2)
- SELENOM (selenoprotein M)
- IGFLR1 (IGF like family receptor 1)
- AXIN1 (axin 1)
- ZBTB24 (zinc finger and BTB domain containing 24)
- EPHX2 (epoxide hydrolase 2)
- RPAP2 (RNA polymerase II associated protein 2)
- PIGQ (phosphatidylinositol glycan anchor biosynthesis class Q)
- XPR1 (xenotropic and polytropic retrovirus receptor 1)
- CCNB1 (cyclin B1)
- EVI2B (ecotropic viral integration site 2B)
- ZNF599 (zinc finger protein 599)
- H3-3A (H3.3 histone A)
- CKAP2 (cytoskeleton associated protein 2)
- SPESP1 (sperm equatorial segment protein 1)
- SCOC (short coiled-coil protein)
- HIPK3 (homeodomain interacting protein kinase 3)
- AMD1 (adenosylmethionine decarboxylase 1)
- QPRT (quinolinate phosphoribosyltransferase)
- TBC1D32 (TBC1 domain family member 32)
- CACUL1 (CDK2 associated cullin domain 1)
- AKAP12 (A-kinase anchoring protein 12)
- RAC1 (Rac family small GTPase 1)
- EEF1B2 (eukaryotic translation elongation factor 1 beta 2)
- ZNF444 (zinc finger protein 444)
- ARHGAP31 (Rho GTPase activating protein 31)
- TMEM237 (transmembrane protein 237)
- PTOV1 (PTOV1 extended AT-hook containing adaptor protein)
- ADAMTS12 (ADAM metallopeptidase with thrombospondin type 1 motif 12)
- CALU (calumenin)
- ZNF124 (zinc finger protein 124)
- SHARPIN (SHANK associated RH domain interactor)
- WIZ (WIZ zinc finger)
- TRIQK (triple QxxK/R motif containing)
- BCO2 (beta-carotene oxygenase 2)
- RNF38 (ring finger protein 38)
- FASTKD2 (FASTK mitochondrial RNA regulator 2)
- REEP1 (receptor accessory protein 1)
- MYH11 (myosin heavy chain 11)
- PURA (purine rich element binding protein A)
- SLC30A8 (solute carrier family 30 member 8)
- GALNT7 (polypeptide N-acetylgalactosaminyltransferase 7)
- DBF4 (DBF4-CDC7 kinase regulatory subunit)
